PAPOLA
Homo sapiens, Enrichr library LINCS L1000 CRISPR KO Consensus Sigs

Set type: genes differentially expressed after knockdown, knockout, mutation or overexpression of the named gene
Resource: https://maayanlab.cloud/sigcom-lincs/#/Download

Up-regulated or higher (247):
ARHGEF12, CAV1, CAP2, ZNF589, FABP7, LSM5, THAP12, EIF1AY, AKR1C2, SLC47A1, PAFAH1B1, NKX3-1, GSAP, CSF2RB, PCDH17, TIMP3, CD48, RBP1, CAVIN1, FASN, RPS6KA5, GIMAP4, CXCL14, PTGIS, CRISP3,
DENND1B, LAPTM4B, ZMYND11, VWF, GPATCH8, GNAS, SUB1, TENT4A, PRC1, ATAD2, MFAP4, LBH, ANP32A, KDM3B, TTC3, RAB4A, F2R, ELP1, PDGFC, CETN2, GZMA, CDS1, TBC1D9, TSEN2, COX7B,
MNAT1, ADAM19, ASAP1, GZMK, RBL2, SERTAD2, RNF38, WWC3, RPA3, ID2, ALCAM, TMSB15A, GNAQ, COPS4, AKR1C1, NELL2, LTA4H, MICAL2, NR1D2, BCL2, DCAF10, CTSZ, AQP3, FTO, PRKDC,
PAICS, ELN, CST7, ADGRF5, LIMCH1, CXCR4, CKAP2, ABHD6, RXRA, SLC16A1, CHD7, VBP1, TBL1X, IDE, PTK2, NUDT21, GCLC, CD44, ADARB1, SRSF1, CTNNAL1, G3BP2, HLA-DQA1, NQO2, LITAF,
IFT57, SIX1, EML4, PPA2, KIF14, LMO3, PRKCQ, KIF20A, AMIGO2, CD36, VPS13A, CHIT1, EIF4G1, PCLAF, ASF1A, A2M, DDHD2, KRT17, UBE2N, TMEM204, CPA3, CD2, COL4A6, TPSB2, UBE2E3,
IL16, TM6SF1, RDX, DCUN1D4, ADAM9, FRZB, SLPI, TNS1, TXNDC9, DLGAP5, LAMP3, ADA2, KRCC1, AQP1, NFATC3, GMCL1, ANXA3, CLOCK, RBM3, COL4A5, MYH11, LYZ, TMEM14B, GRK5, ACTB,
PHACTR2, ARHGEF3, CHD9, SCGB1A1, ITGAE, SQLE, SPIN1, ATP7A, ANOS1, DCLRE1C, TYROBP, USP34, PTCH1, FABP4, GTF2I, TAF9B, LMAN1, NNT, NRP1, HSPA14, EXOC5, S100A2, RGS10, RCN2, CD96,
ABCA1, PPP3CB, DOCK10, PAK1, NDNF, NDUFB6, SMARCA1, DEGS1, SEPHS1, TMCC1, ABHD4, ALOX5AP, CDKN1B, ARHGAP25, CDCA4, CLC, MECP2, SLC7A6, GALNT6, PCYOX1, RGCC, LSM6, LEPROTL1, SRC, DMAC2L,
ALG8, SCARB2, RB1, MFF, PGC, STK17A, ME2, AIDA, ENC1, SCD, CD8A, XCL1, ACACA, NFIB, CBX1, LYPLA1, CCNA2, KRT18, NDRG3, PTPN4, SRP72, MGP, RHOBTB1, NR2F2, ASPM,
MDFIC, USP7, ERH, PSRC1, SLC39A6, ATRX, VIM, OLFM1, FOXF1, IDI1, PRKCH, FCER1A, NPR3, FBXW2, CCR5, OLR1, PLEKHA1, LANCL1, AUTS2, NUSAP1, HIP1, MCM10

Down-regulated or lower (245):
LAT2, CLTB, MUC4, TMEM176B, RELB, EGR3, GRWD1, IRF7, RNF128, TCL1A, SGCE, AKAP12, DNAJB1, ZG16, GMDS, SATB2, PHLDA2, SERPINB2, EMX2, PRUNE2, NCAM1, KRT15, PPP1R15A, CEBPB, FADS3,
TNFRSF11B, SRPX, MT2A, NDUFV1, MX2, GAS6, CEACAM5, SPON2, MVP, ZNF91, ATF4, TMPRSS3, IRF6, MME, TSPAN8, CTSD, CLCN7, SCNN1A, S100P, FKBP2, TRIP6, RND3, SOD2, PSMD3, LGALS4,
CLEC11A, OGDHL, MAGEA12, CXCL5, PTN, COL9A3, KRT8, QPCT, CFB, ALDH1A1, IFI27, CXCL6, EIF3G, SCPEP1, CLCA1, HMOX1, ELF3, FOSL2, SMAD3, PDGFRA, SLC26A3, FCGBP, CRIP1, P4HA2, SLC43A3,
ABAT, DCN, MMP3, SQSTM1, MAX, JUNB, DNAJC12, TUBB2B, MCL1, MFAP5, PLP1, PLXNB2, SCG2, RGS13, TNFRSF17, ZGPAT, RARRES1, TWIST1, C2, ADAMTS1, MT1G, PYGB, EXOSC4, DHRS2, MICAL1,
BAALC, DHDDS, MT1HL1, LEFTY1, KRT19, UBE2L6, MT1H, PDLIM4, PCP4, TFF3, ABCA8, SLC12A2, SLC1A1, TAP1, TSPO, AOX1, TST, KRT14, COL11A1, ISG20, KLF6, TSPYL5, CHAC1, HSPA6, SPINK1,
CERS6, S100A10, ASS1, VGLL4, STC1, HMGCS1, NRCAM, STUB1, PENK, MUC2, NUPR1, BMP2, PI3, BAMBI, PDZK1IP1, ETHE1, SAT1, MAGEA3, TCIM, BLNK, SDC4, LGALS9, ACADVL, CTSA, ETFB,
NID2, POU2AF1, TNFAIP2, S100A14, GDF15, ZFPM2, CALB1, IER3, NEFM, PDK4, GADD45A, IGFBP2, DSP, IER5, CDH1, CYCS, HSPB1, PACSIN2, GCNT3, CXCL8, CLDN10, MT1E, UTP14A, CD320, PGAP3,
CLCA4, MT1X, NEU1, SERPINA3, AUP1, POLD4, TUBB2A, CLDN7, PLOD3, MT1F, CDKN1A, TNFSF13, ADAMTS5, FABP1, ENTPD6, AOC1, SLC67A1, FXYD3, CA12, KLF4, RUBCNL, PRSS3, KDELR3, F2RL1, NEBL,
PDGFD, CHL1, TP53I3, IFI6, HSPA1A, PLOD2, RRAGD, HEPH, KLF2, LCN2, ALDOB, NT5E, CNR1, NECTIN2, GREM1, ECM1, GPX2, SPATS2L, APOLD1, SECTM1, IGFBP5, ATF3, PCK1, FGB, RAMP1,
PHKG2, CEACAM7, CHI3L1, SYT17, TIPARP, MAGEA6, PROM1, DLK1, PSAP, CRYAB, PITPNC1, MYB, NPTX2, TRAF4, PTX3, MT1M, CCL20, TFF1, GRB7, REG1A
